Cell-essential genes in MV4-11
Homo sapiens, BioGRID ORCS

To identify gene hits at an FDR < 0.05, ORCS estimated FDRs for the CERES Avana dataset using customized gold-standard positive and negative sets of genes. The custom positive set included genes essential in at least 90% of cell lines in both the CERES Avana dataset (PMID:29083409) and the 10 lines included in Bertomeu et al. (PMID:29038160). The custom negative set included genes essential in zero cell lines from one of the two datasets and in <=10% of the other dataset.

Cells: MV4-11 (Acute Myeloid Leukemia Cell Line)
Setup: Timecourse, 21 Days
Phenotype: cell proliferation
Library: Avana (CRISPRn, knockout, Cas9)
Format: Pool, negative selection
Genes scored: 17670
Analysis: CERES
Hit criterion: Score.2 (FDR) < 0.05
Study: Meyers RM (2017), PMID 29083409

Hits (2127):
AIRIM, POLR2L, PSMB3, TBC1D3C, GINS2, PSMA6, VPS25, NCBP2, RPL23, YRDC, SS18L2, EIF2S1, RAN, RRM2, UTP4, RPL4, SNRNP200, INTS11, PSMA3, EEF2, RPS20, DHX37, LSM2, CLNS1A, NIP7,
AFG2B, SNRPD1, CDC123, CHAF1B, DBR1, ANKLE2, RUVBL1, SNRPB, TRMT112, PSMD7, UTP15, SARS1, PSMA1, LUC7L3, RPL12, TRNT1, YARS1, POLR1C, CCT3, ETF1, TOP2A, SYS1, RPL9, SNRPF, PSMB6,
WDR43, MASTL, RPL37, DTYMK, KPNB1, CDC27, RFC3, MYC, PRPF8, PRPF19, TXNL4A, SF3A1, CDC45, POLR3K, TBC1D3H, PSMD14, MAD2L2, VCP, XPO1, POLR3H, RSL24D1, SF3B4, PLK1, RPP21, SNAPC5,
CDK7, RPL32, TINF2, WDR82, METTL16, WEE1, PRC1, POP5, KIF11, SF3B3, DYNLRB1, PFDN2, BUB3, DPAGT1, PSMA5, CTCF, RPS11, ATP6V1A, DDB1, GINS1, RNGTT, PDRG1, RACK1, PSMA2, POLR2I,
SNRPE, RPL27, XRCC6, LYRM4, POLR3A, ESPL1, PHF5A, BIRC5, NUDT21, CLTC, CDCA8, MED11, SOD1, PELP1, ZPR1, ARL2, WDR74, EIF3CL, RNPC3, POLR1A, ATP6V0C, SMU1, GUK1, MRPL21, COPB2,
ANAPC11, ANAPC2, CPSF4, PPWD1, POLR2J, CDAN1, MCM7, FAU, COPB1, CIAO1, DDX54, SRSF2, HSPA9, CRCP, NUP43, EIF4A1, POLR2B, RBM8A, BUD23, RBM22, RFC2, WDR75, LRR1, TRAPPC3, AARS1,
ATP6V1F, CCT4, MED30, GGPS1, PRELID1, SF1, CDC5L, PSMA7, EXOSC8, YARS2, COPS6, FARSB, TAF1C, PWP2, SNRNP25, DUT, RPS29, EIF3A, NPLOC4, INTS3, ZMAT2, DNAJC17, TSR1, RRM1, RPL18,
TIMELESS, PSMD13, SAP30BP, LTO1, PMPCA, PGD, DNAJC9, PSMD4, DHX33, PDCD2, DDX41, PSMC5, NOL10, GPN2, NARS1, RPL3, TUBGCP2, CENPN, UBE2M, ALG11, MIS18A, ISCU, ATP6V1B2, SNRPA1, MARS2,
PAFAH1B1, RPS24, RPL5, POLR2C, RPS13, RPL11, TAF6, PMPCB, BYSL, OSGEP, U2AF1, NAA50, WNK1, ECT2, SEC61A1, NEDD8, SBDS, SDE2, ATP6V1G1, TOMM22, UBTF, MTPAP, RPA1, PCNA, CHMP6,
RPS27A, NEDD1, SRBD1, RPS6, RAE1, RAD9A, TRIAP1, POLR3B, POLR2E, SAE1, SFPQ, MIS18BP1, PSMB4, CDK1, TARS1, DONSON, ALDOA, ADSL, MARS1, MYB, ELOB, PSMD6, ELP5, MDN1, SNRPD2,
CIAO3, TTC27, SUPT6H, CKAP5, CDC23, SENP6, DDX55, HARS1, DDX56, CDC16, TIMM10, NELFB, TAMM41, DTL, GTF2B, H3C15, PKM, SRSF7, HEATR1, EIF2B3, RPAIN, NOP56, ZNHIT2, ALG2, SRSF3,
MAK16, SMC3, MTREX, NOP10, SPC24, NVL, CDT1, GPN1, CPSF1, RUVBL2, RPLP0, DHDDS, BUD31, RPA3, KARS1, PAK1IP1, SNAPC1, NUF2, NACA, DHX8, COA7, HNRNPK, NUP133, HDAC3, SMC2,
CDC20, MVK, AURKB, ERH, RPE, RPL31, EIF1AD, POLR2A, DYNC1H1, THOC7, CHMP2A, NCAPG, EMC3, RPL19, RPL8, MRPS23, MED4, CHMP5, AP2S1, NOP58, DNM2, SPOUT1, RPS8, CFAP298, CSNK2B,
SUPT5H, TMED7, RPL10A, RABGGTB, SEC13, EIF3I, SF3B5, RCC1, AARS2, POLR2D, RPS25, NOC4L, MCM5, MMS22L, H2BC11, DDX49, EIF2B1, ARCN1, WBP11, HNRNPH1, SRP54, ATP1A1, RPS9, MRPL33, ORC6,
POLE2, ROMO1, PSMG4, CTPS1, ZNF217, GNL2, MRPL57, PSMD3, MED1, EIF3B, POLR2F, CDC7, USP36, WDR12, ATP6V0B, NCAPG2, SNW1, IMP4, UTP20, RBM25, NFS1, SUPV3L1, RPL14, GEMIN5, BMS1,
TRRAP, TUBB, POLE, CHEK1, WDR18, MTBP, SNU13, PMF1, BUB1B, EIF5, XAB2, CIAO2B, TNPO3, XRN2, RPAP1, SNRNP35, ELP6, NELFA, RPL24, LSM8, WDR77, RBM14, CCT2, NDUFS5, IK,
TCP1, EXOSC2, PABPN1, RPP30, PTPN23, COPA, TFRC, PRIM1, PPP2CA, PRPF38A, PSMA4, PPA1, RPS16, GMPS, SCAP, NCBP1, CAPZB, NOC3L, SF3A2, PPP6C, U2AF2, UBL5, MRPL10, TOMM20, PDCD11,
MSTO1, KRR1, RPS3, MRPL49, CMTR1, MED8, GTF2A2, MED17, URB1, RPS15A, PRPF38B, YJU2, KIF23, RPLP2, DARS2, MFAP1, ELL, PSMB5, NIFK, AHCY, SEPHS2, IPO7, CPSF2, MCM2, EXOSC10,
VMA22, RPN1, SEH1L, POLD3, PRPF6, WDR55, DHX15, PRPF31, HAUS1, PCBP1, RPL7, NOP2, TARDBP, RAD21, GRB2, PUF60, SNRPD3, NAT10, YKT6, NMD3, DDX47, CHD4, RABGGTA, SMARCB1, ZMAT5,
HYOU1, MRPL53, HNRNPC, MDH2, TBCB, PAM16, HSPD1, WARS1, IPO9, PSMC3, SLC7A6OS, NOB1, GTPBP4, ISY1, ARMC7, IARS1, BRF2, CCNA2, ACTL6A, TUBG1, MRPS21, ZBTB11, METTL14, GSPT1, CENPW,
RPP40, SNAPC3, PCF11, RAD51D, FCF1, EPRS1, CLP1, PPP1R8, POLR3F, DDOST, SETD1A, RRP12, SDHB, NAA15, PRPF3, RPL38, CNOT1, GPN3, INTS7, MTOR, COPS3, GTF2E1, INTS4, SLC39A7, TRAPPC1,
PPCDC, BRIX1, MNAT1, PCBP2, AP2M1, TWNK, RPL17, KIN, NUP93, POLR1E, SPC25, QARS1, FBL, HAUS5, TOP3A, NUP62, SRP72, PSMB2, SF3B2, PPP4C, DCTN5, PPP1R10, EXOSC6, RPS3A, KAT8,
EIF6, UBE2N, CDK9, UFM1, ILF2, TUT1, ELP1, RNMT, CDIPT, SHQ1, ATP5ME, ILF3, TAF7, TRAIP, RPS23, SRSF1, NOL6, RPS17, RTCB, SBNO1, ALG14, CHCHD4, PHB1, RSL1D1, COG3,
RPL18A, NMT1, KANSL3, ATP2A2, TONSL, CARS1, BANP, CSTF3, DYNC1I2, MAGOH, TXN, PRMT1, URM1, NOP16, GEMIN6, UROD, CENPK, WDR5, INTS5, KDM8, PSMG2, RFC5, CNOT3, TICRR, DMAP1,
IARS2, WDR24, UTP3, SON, RBBP5, MED22, CENATAC, LSM7, SRFBP1, TKT, MED6, NUP85, MRPL43, MRPL41, METTL1, USP5, EIF3G, MRPL16, RBM39, RPF2, NXF1, CINP, LSM3, UBE2D3, SNRNP27,
NCAPD3, ANAPC4, PTBP1, CYCS, RPS18, RMP64, POLR2G, UFD1, NOP14, IMP3, DAD1, KTI12, TPX2, EIF2B2, POLR2H, RPTOR, EIF3E, TBL3, NCAPH2, VPS13D, FOXD4, HSPE1, AURKA, CTDP1, SRP14,
TBCA, TIMM44, TARS2, TANGO6, ATP5F1B, TSEN54, TRAPPC4, NOL9, COASY, PPIL1, RPS12, CNIH4, CSTF1, CWC22, MCM3AP, MRPL4, H2AC20, NLE1, NAE1, SNRNP40, WDR1, MAT2A, ECD, RFT1, UBA2,
SNAPC2, RNF168, PWP1, EARS2, EIF3D, DCLRE1B, COPZ1, WDR7, RACGAP1, INTS9, FDPS, JAZF1, ACTR6, NDOR1, GARS1, CDC40, SYF2, TTI1, PRELID3B, GINS3, EBNA1BP2, BAP1, ALG1, SURF6, NUTF2,
ESF1, NUP88, TPI1, SAP18, CSE1L, SNRPG, MRPS5, RPL13, MEN1, TBCD, DDX42, ACTR2, EMC7, RRS1, MRPL39, SF3B1, PAXBP1, GTF3A, SSU72, TICAM2, MRPS16, RBM17, MRPS35, MICOS10, SMG6,
MRPS6, THG1L, EMC1, EXOSC4, MED9, SMG1, PTCD3, ZNF830, POLD1, CPSF3, DHFR, MRPL45, MRPS14, FEN1, ACTR8, PLK4, VARS1, PRMT5, CCNH, MRPL18, NCAPD2, EEF1A1, COPS5, RPL37A, RPA2,
MRPL12, SRRM1, SART3, RTF2, POLR1B, OR4F4, TBCC, MRPL14, RARS2, NDUFB10, GPS1, HINFP, TOMM40, NDUFS1, SSRP1, COX5B, SPTSSA, DHPS, POLR1F, PDAP1, RPL35, NFYC, HSD17B12, H2BC6, RPL23A,
PSMB7, HSPA14, ST20-MTHFS, TRAPPC11, RIOK1, THOC3, DDX10, RPS14, MOCS3, SNRNP70, NSA2, KRABD5, POLRMT, FDXR, SMG5, FBXO5, TUBGCP4, RBM48, PCID2, FARS2, THOC1, TUBGCP3, CDC6, RAD51, RPUSD3,
PET117, SF3A3, PFDN6, NRF1, MRPS10, DPH3, CHORDC1, POLD2, HARS2, CEPT1, CRNKL1, EIF5A, UMPS, GRPEL1, CEBPZ, FAM86B1, TMA16, CDC37, MRPS24, IFITM2, PPP2R1A, GTF2H4, XRCC3, PREB, NDC80,
FLT3, HSPA5, TRAPPC8, MRM2, POLR2K, EIF4A3, SPRTN, LONP1, NDUFAB1, CARS2, NRDE2, MVD, ELAC2, COPS4, ABCE1, RPL7A, TFAP4, MMS19, INTS1, TFAM, MRPL55, UBA3, MRPS11, IPO11, DICER1,
XRCC5, SEPSECS, POLA2, PFN1, PSMG1, RPL36, COPE, EIF3M, PGS1, RPS28, NELFCD, NUS1, TEN1, CCT8, HYPK, EFTUD2, MRPS18B, H2BC14, DCTN6, PRORP, EIF4G1, TAF5, SNRPC, SART1, PIK3C3,
NUDC, RBM28, VMA12, MRTO4, YEATS4, UTP18, PSMD2, DOLK, PRPF4, FASTKD5, PTPA, TFB2M, MRPL15, NUDT4, ATP5F1E, MDM2, MRPL38, MRPS26, FNTB, SSBP1, MRPL20, ZC3H18, SRSF11, PPIL4, RPS2,
MED18, PHF12, NOP9, UPF2, XPO5, CTU2, SUPT16H, UQCRC2, DNAJA3, WDHD1, ZNHIT3, HNRNPM, RPS19, TSPYL5, NSMCE3, SDHA, RPIA, NCAPH, NDUFS8, CAD, LARS2, CEP131, MRPS25, UBE2I, TTF2,
DRAP1, METTL17, CUL2, GAPDH, MAU2, MRPS22, NDUFAF8, ISCA2, ZMYND8, PI4KA, UQCRH, MYBL2, GEMIN4, MRPS27, SLC5A3, PSTK, SCD, CHAF1A, DARS1, LTV1, FMC1-LUC7L2, LETM1, MCM6, CTR9, RBM19,
HJURP, SFSWAP, MED10, DDX51, TSEN2, H2BC13, DSN1, CHERP, NUP214, SPTLC1, WDR48, NOLC1, DDX11, CDCA3, DNAJC11, CCT5, TSG101, ZNG1B, VARS2, EEF1G, LSM12, CYB5B, UBA5, POTEG, SCFD1,
PTPMT1, MRGBP, PHB2, EIF3F, UQCRC1, SKIC8, SACM1L, TSFM, SMN2, GINS4, RBBP8, CUL1, PSMD1, HNRNPU, ABCF1, POLG2, CFL1, SMC4, FARSA, PSMC6, DR1, CDK6, ANAPC1, SNIP1, HEMK2,
SRSF6, COPS8, SPI1, NUDCD3, RPL26, POLR1H, LSM4, VPS41, LCE1C, TRPM7, ERCC2, TUBGCP5, LSG1, TTK, BDP1, SLU7, VHL, TAF8, PARS2, ADAT2, MCL1, COX7C, EEFSEC, NDUFC2, PMVK,
PAICS, EIF4G2, SKP1, PFAS, NAA25, GMPPB, SNF8, PYROXD1, LRPPRC, RTRAF, USPL1, UBAP1, WDR3, RANGAP1, GET1, MRPS34, STAT5A, TRAPPC5, NSF, RBBP6, RPL36AL, OIP5, NRBP1, IFITM3, MED7,
RPL27A, DAP3, SDHD, FECH, GFM1, GET3, ENO1, COX19, PHAX, SCO1, NSMCE1, SEM1, PKMYT1, IPO13, NDUFB8, USP8, URB2, METTL3, SYMPK, RNPS1, PSMD12, ZNF559, MEPCE, SPCS2, THOC5,
ELP3, LARS1, STN1, H2AC13, GNB1L, H2AZ1, RFK, ARFRP1, H2AC12, FIP1L1, EIF4E, PTPN11, PNKP, LSM6, KMT2A, H2BC4, RPS7, PNPT1, BRD4, NDUFA6, ABHD11, INCENP, ANKRD49, CIAPIN1, MED24,
CPOX, HIRA, NDUFA8, RHOA, RCL1, BRF1, PSMC2, PPAT, RAD17, PSMD11, COA6, DDX18, SLC25A26, C1QBP, CEP43, NDUFB6, ANKRD20A2P, GRSF1, UTP25, PTCD1, HMGCS1, CHTF8, NDUFA2, GOSR2, U2SURP,
POLG, MCM4, ACIN1, LRRC37A3, ZNHIT6, CEP192, NUP205, CWF19L2, GFER, PLRG1, VPS18, KDM2A, HNRNPL, MRPL9, MRPL32, SDHAF2, PEDS1-UBE2V1, COQ4, PPP1R11, ACD, KRTAP4-2, MTG1, RPS15, ARGLU1, MBTPS1,
MIPEP, RPP14, BCLAF1, URI1, DPH6, RAB6A, ATP5F1D, GTF3C6, PYM1, NDUFAF7, EP400, FANCI, PLA2G10, FAM25G, MAD2L1, PPIL2, MYH9, PES1, MTG2, SASS6, CTDNEP1, AAMP, NOTCH2NLA, AHCTF1, BORA,
TIPIN, VPS33A, NDUFB3, NDUFAF3, GRWD1, NUP107, SMARCE1, COX17, TXNL4B, DNLZ, ANAPC5, CDC73, TOPBP1, LIPT1, MRPS31, FOXRED1, UBE2L3, AK6, PABPC1, MCMBP, ZNF253, TIMM13, COXFA4, PPAN, NPIPA1,
EIF2B5, POLR3C, PSMG3, MRPL23, RRP15, RTTN, GBF1, RPF1, RPN2, SGO1, VMP1, PPP2R3C, RGPD6, POLR3E, MYBBP1A, MRPL40, EEF2KMT, ALAD, RPAP2, ACO2, MARCHF5, MRPL28, DHX16, MPHOSPH10, USP37,
NOM1, ZNF816-ZNF321P, POT1, PUS1, BCS1L, WSB1, MRPS7, TMED2, DDX27, XRCC2, SEC61G, NOL12, CACTIN, ARID2, CRIPTO, KAT5, TNNT2, TSEN34, AFG2A, DOHH, AGAP6, TERF2, CHMP4B, MRPL27, STX18,
DDX24, NHP2, CTNNBL1, DHODH, CENPP, RPLP1, RBMXL1, CHCHD1, GTF3C1, TTC1, SOD2, TPT1, ELP2, BRIP1, SGF29, DDX23, ZNF468, NELFE, CMPK1, WDR70, UNC45A, MRPL34, VIRMA, CYC1, EXOC4,
EXOSC5, ISG20L2, NDUFB9, UTP11, CDCA5, MED19, INTS14, MRPL54, RFC4, ICE1, NOL8, NFYB, ZNF574, NDUFA11, TAF10, WTAP, ZC3H8, ZNF207, GAK, KDSR, ATF4, ORC5, CPSF6, SIN3A, 729574,
SARS2, SREBF1, CSNK1A1, NAF1, STRAP, CCDC86, PPA2, AQR, UPF1, GNL3, RPL34, ATP1B3, COQ6, IRF8, RTEL1, TCOF1, COX5A, NDUFC1, RMI1, SMNDC1, SUMO2, NUCLEOLIN, NDC1, HUS1, ESS2,
EXOSC7, EP300, TP53RK, PRPF40A, EXOSC3, GTF2F2, NDUFB4, UBE2G2, STX5, VEZT, SDC1, BOP1, NSUN4, MED20, ACTR10, PSMB1, PPP1R15B, UBE2T, KRTAP5-7, NDUFB2, RBBP4, HAUS6, SLC25A3, NAA20, COG2,
CENPT, TPRKB, PSME1, MRPL17, AATF, SRP19, PSMC1, COQ7, MRPS12, ARPC3, NAMPT, PNN, CCND3, TRA2B, SPDL1, POP1, ALDH18A1, CCNC, CCAR1, SKA3, NUBP1, TBCE, OR1E2, PTMA, STIMATE-MUSTN1,
UROS, RPS5, COX4I1, REV3L, NDUFA10, CCNK, ATP5F1A, PPY, TMEM258, PFDN1, RBAK-RBAKDN, H2AC8, UBE2J2, MRE11, PGAM1, RPL30, NOPCHAP1, PAF1, SRP68, YJEFN3, KMT2D, MRPS2, FAF2, ZNF492, CCDC174,
TOP1, H2BC3, RPL6, PGM3, RRP7A, DDX1, NOA1, MRPL51, SRRT, ZBTB35, SGPP1, CENPA, ZEB2, RRN3, SRSF10, TOE1, DLST, ORC3, RNF8, ALG1L1P, SEC61B, GFPT1, AKIRIN2, TRIT1, CFAP20,
UTP23, RNF4, MRPL35, AFG3L2, PDE12, SRPRA, RIOK2, WDR46, DDX6, LIN52, NOL11, SEC63, PELO, COPG1, DIDO1, ATP5F1C, MIOS, ATIC, HLA-C, DDX20, RNF40, LIAS, TLN1, CENPH, STRIP1,
SNUPN, YBX1, DROSHA, NFRKB, KRI1, RNASEH2C, GTF3C2, PDS5A, PRAMEF6, GALP, DCPS, HGS, DYNLL1, HSCB, KRT10, NPAT, BACC1, RCC1L, PDCD6, MGAT1, HAUS3, SETD2, KANSL2, TSC2, COX10,
PMM2, INS, TMX2, COX11, CHMP3, SRP9, COG4, USP7, ATR, DNAJC8, SINHCAF, AURKAIP1, GTF2H1, TRMT10C, SRCAP, YME1L1, MRPL46, ATP6V1H, NDUFS2, BARD1, ATP6V1E1, OR7A17, SUGP1, ZCRB1, TELO2,
SUPT4H1, OR1D2, HAUS4, GTF3C4, HAMP, NAA35, CCDC59, SYT15, AHCYL1, SPDYE2, RPSA, DDX59, PPIA, VPS28, TYMS, TAF2, SEC16A, TRMT5, ERCC3, ATP6V1D, TFIP11, TERT, NUP155, GOT2, EIF2B4,
LSM10, CACNB3, DCTN2, CERS2, SRRM2, WDR4, UFL1, AQP7, RPL15, TEX10, SP1, SLC35B1, COQ5, LINC03124, OTOP1, DAXX, UQCRB, NHLRC2, SPCS3, MAML1, ZNG1C, QRSL1, TMEM208, ARF4, BRCA2,
IMPDH2, STAT5B, CMIP, CAP1, PI4KB, MRPL3, DCTN3, H2AX, GPX4, ZBTB7A, ZFP36L2, WDR33, GFI1, CRLS1, TMSB10, ANAPC13, DIS3, GLRX5, GSDMA, MRPL2, ZNF763, NOC2L, COX6C, SLC35G6, GJA3,
RFWD3, ODR4, CFD, NUBP2, FAAP100, CDK11A, ATL2, NOL7, RPL7L1, TERF1, RAD51C, CYFIP1, YEATS2, RRP9, ZNF407, EIF3H, MIS12, HAX1, EFL1, MEAF6, NDUFV1, CBFB, FBXO7, SPDYE1, COA5,
ARGFX, THAP12, PSMC4, KLC2, BRD1, SRF, VPS16, SLC7A5, COX6B1, MED23, DDX28, NDUFAF1, THAP1, GOLGA8K, COQ2, PRAMEF5, COX15, MEF2D, SLC3A2, ARIH1, GTF2A1, ATP5MF, TTI2, MRPL37, CCDC78,
SMC6, CHMP1A, MTRNR2L8, IFNLR1, EXOSC1, MRPS9, ATP6V1C1, TSLIG3B, ERCC4, GEMIN7, ADRM1, NSL1, SAP130, PPRC1, SMC5, MRPS18A, EIF4B, MTERF4, ZNHIT1, GLE1, KRTAP10-1, EEF1B2, CD2BP2, CSTF2T, E4F1,
PPM1G, EXOSC9, SAMM50, INTS8, OR11H1, SLC35G3, MED21, KRTAP10-9, CCT6A, SF3B6, RPAP3, MRPL13, SKP2, PGPEP1, FANCG, KATNB1, EPN3, GMNN, DLD, WDR25, EXOC3, TIMM9, GTF2E2, YY1, PLEKHN1,
MRPL50, SNAPC4, AGAP5, RPS27, ATP5PB, H2BC15, ARPC4, FGF10, WARS2, NBPF3, NDUFS3, NDUFV2, DDRGK1, SDHC, KPNA2, ERVW-1, CDC42, ACLY, GLMN, USP17L5, TUFM, GATC, DPH1, INTS6, ELOVL1,
ERAL1, FANCF, PAGR1, UQCRQ, HNRNPCL1, COG7, FTSJ3, CLPB, SIGLEC14, CLUH, NDUFB7, TUBE1, PPIE, MED28, FRG2, NKAPD1, SNRNP48, HMGCR, PCYT1A, CLSPN, ZNF622, MED26, CBX1, NOP53, BBLN,
ZW10, TEFM, INTS15, SRPRB, FPGS, FBXO11, MXRA7, DIMT1, MED29, RARS1, CUL7, GPHRA, RPL17-C18orf32, BTAF1, POP7, RNASEH2A, NAPA, TADA3, MRPL19, NUP160, LEO1, PPP1R7, GOLGA6L6, TAF1D, OR2T33,
LSP1, PPARGC1B, MRPS18C, GCLC, ZWINT, HMGB1, STIL, EIF2S2, LCN10, NDUFB5, YPEL5, DPF2, ZNF236, CLASRP, RSRC2, DDX21, PDCD6IP, KIF14, FOXD4L6, HCRTR1, FBLIM1, RTF1, ARID1A, CFDP1, ADSS2,
NASP, CYS1, MYO1H, PDE4DIP, CTC1, OGDH, RIC1, BANF1, GOLGA6L10, LSM5, H2AC18, MED13L, CYP2A13, MDM4, GTF3C5, CNN2, CXXC1, PPM1D, ZNF676, UQCC2, ELOC, TUBA1C, ALYREF, IBA57, INTS13,
TPR, RHEB, HMGN2, ATP6V0D1, SETDB1, ZFC3H1, MRPL58, BRPF1, YTHDC1, GALE, COPS2, NFKBIE, BLTP2, GABPA, NDUFAF5, UQCRFS1, GSTT2B, H2AC6, H3-3A, TRIM28, GCN1, ARPC2, ZDHHC17, TUBA1A, DND1,
EED, OR5K2, CTU1, TFB1M, EIF3L, POU5F1B, PC, IREB2, BRK1, DOLPP1, DDX17, IMPDH1, ARHGEF5, NSMCE4A, CBLL1, RNF20, FAM133B, KNL1, ITPK1, FASTKD4, BPTF, E2F6, ANAPC15, CSH2, MRPL24,
TMEM127, UFSP2, PSD4, TRIP6, MTHFD1, NSD1, CPNE7, FANCL, RCOR1, CWC25, DNAAF10, ATP5PF, PPP1CA, RRP1, MCM3, TFDP1, VPS29, LPA, VPS51, SLC7A1, CADM4, IRF2BP2, ATRIP, HMBS, GGTLC2,
COX6A1, BUB1, RUMY2, EXOC5, SLX9, USP39, C9orf78, ARRB1, AAAS, CCT7, MZT2A, SSB, SGPL1, GTF2H2C, DCTN4, FNBP4, SMARCA4, RPL28, CDK13, BCAR1, ZNF692, PRODH, NARS2, DXO, HAPSTR1,
ZNF284, GAR1, BUD13, EMC4, ALAS1, NUBPL, RER1, USP10, NOS1AP, SERBP1, PRR5-ARHGAP8, CCP110, EIF1, NUCB1, PBRM1, MT2A, PDCD7, EXOC7, VPS45, YAE1, TEDC1, HOXD13, LPCAT3, WBP1L, OR2T29,
SMARCC1, NDUFA9, TAF1A, TTC4, MCAT, PARN, ACTB, POGZ, USH1G, TVP23C, UQCC1, H3C13, CENPC, MLX, CHTF18, UBE2K, UNC50, SLC31A1, COX16, CLPS, OR10C1, FH, INTS2, DLG1, HEATR3,
RRP36, PRR22, TXNRD1, CS, TIMM23, MLST8, MST1, ENO3, SKIC2, CDC26, FIS1, RBSN, MRPL47, MTF1, RPS21, DDX19A, MCRS1, ELOA3BP, PDSS2, GTF2H3, VPS37C, OR4C6, CENPE, HOXA13, ANKRD11,
REXO2, LRRC75A, KAT7, LIG3, PPP1CB, GCSH, CCNL1, ACAD9, ARID3A, CCNB1, GADD45GIP1, SEC23B, CHTOP, GART, CEP68, MSL1, ATP5PO, VPS72, XRCC4, TADA2A, CXCL14, RBM33, CENPO, LRRC37B, DHX36,
STON1-GTF2A1L, ITGB7, CA9, TMED8, NBAS, CIT, LYZL4, UQCR10, OR10A4, NIPBL, TREML2, GTPBP10, COX20, METAP2, OR1J1, INO80, PRODH2, PPP4R2, BCL2, OSTC, PIGH, CEP85, ORC1, RRAGA, RFFL,
HMGA1, MRPL22, TRIM49C, NPM1, NCOA4, SERINC4, CNEP1R1, TUBB8, CAND1, LSM11, DPY19L2, MRPL36, SPATA31A6, KLF7, LCMT1, TUBGCP6, DPY30, HS6ST1, LIG1, GAB2, FAAP24, CEP97, CDS2, VPS37A, INO80B,
ORC4, CEBPA, ZBTB17, ATPAF2, RINT1, MFN2, RAB5C, ZFP69B, MBNL1, NMNAT1, TMEM240, NDUFS7, VCPIP1, RANBP3, TUBD1, SMARCD1, TBL1XR1, PSME2, CAMLG, KIF18B, KRT16, COG1, SCO2, ACTR5, SPRR2G,
MTO1, ZNF442, ICE2, OLFML2A, NGRN, PFDN4, TRMT61A, MEX3A, RGPD2, C6orf136, SCAF1, KCNK4, H2AC4, BORCS8, BET1, RBM4, RPP38, MRPS17, TRUB2, UTP6, OR2T3, PHKG1, KRTAP10-11, RAD1, DMAC1,
EMC6, NFATC2IP, TXN2, ZNF629, MUS81, GTF3C3, GOLGA6L1, ING3, DNTTIP2, RPS19BP1, H2BC10, MED27, NPHS1, H2AC7, MTRNR2L1, EXOC1, ZCCHC9, RABIF, CBLN1, PRKRIP1, PIGB, IPPK, GYS1, RARRES2, SPEM1,
SPATA31A5, POP4
